# CPC004 VCAP 6H-ami-193-10.0

Organism: Homo sapiens
Source: Enrichr library LINCS L1000 Chem Pert
Set type: genes differentially expressed after treatment with a drug or compound
Resource: https://clue.io/

Up-regulated or higher (17):
- CDC14A (cell division cycle 14A)
- CASP10 (caspase 10)
- DUSP3 (dual specificity phosphatase 3)
- NAXD (NAD(P)HX dehydratase)
- ALDH9A1 (aldehyde dehydrogenase 9 family member A1)
- CERS4 (ceramide synthase 4)
- BATF (basic leucine zipper ATF-like transcription factor)
- CBFA2T2 (CBFA2/RUNX1 partner transcriptional co-repressor 2)
- DSG2 (desmoglein 2)
- AMZ2 (archaelysin family metallopeptidase 2)
- NOTCH1 (notch receptor 1)
- DNAJC6 (DnaJ heat shock protein family (Hsp40) member C6)
- PLS1 (plastin 1)
- ALDOA (aldolase, fructose-bisphosphate A)
- FAM135A (family with sequence similarity 135 member A)
- FEZ2 (fasciculation and elongation protein zeta 2)
- CLEC1B (C-type lectin domain family 1 member B)

Down-regulated or lower (17):
- ACSBG1 (acyl-CoA synthetase bubblegum family member 1)
- GTPBP8 (GTP binding protein 8)
- HNRNPF (heterogeneous nuclear ribonucleoprotein F)
- LARP1 (La ribonucleoprotein 1, translational regulator)
- LINC00115 (long independently transcribed non-coding RNA 115)
- MLEC (malectin)
- PMVK (phosphomevalonate kinase)
- RAP2A (RAP2A, member of RAS oncogene family)
- TALDO1 (transaldolase 1)
- TANC2 (tetratricopeptide repeat, ankyrin repeat and coiled-coil containing 2)
- TBC1D1 (TBC1 domain family member 1)
- TOR1A (torsin family 1 member A)
- VPS26C (VPS26 endosomal protein sorting factor C)
- ZSCAN12 (zinc finger and SCAN domain containing 12)
- ZSCAN16 (zinc finger and SCAN domain containing 16)
- ZYX (zyxin)
- ZZEF1 (zinc finger ZZ-type and EF-hand domain containing 1)
